Organism: Homo sapiens
Source: Enrichr library LINCS L1000 Chem Pert
Set type: genes differentially expressed after treatment with a drug or compound
Resource: https://clue.io/

Up-regulated or higher (69):
- ABLIM1 (actin binding LIM protein 1)
- ANXA4 (annexin A4)
- AREG (amphiregulin)
- CBX6 (chromobox 6)
- CD52 (CD52 molecule)
- CDKN1A (cyclin dependent kinase inhibitor 1A)
- CLCN3 (Cl-/H+ antiporter 3)
- CXCR4 (C-X-C motif chemokine receptor 4)
- DHRS2 (dehydrogenase/reductase 2)
- DPH2 (diphthamide biosynthesis 2)
- ELAPOR1 (endosome-lysosome associated apoptosis and autophagy regulator 1)
- F12 (coagulation factor XII)
- FCMR (Fc mu receptor)
- FHL1 (four and a half LIM domains 1)
- FHL2 (four and a half LIM domains 2)
- FOSL1 (FOS like 1, AP-1 transcription factor subunit)
- GAA (alpha glucosidase)
- GAL (galanin and GMAP prepropeptide)
- GDF15 (growth differentiation factor 15)
- GFUS (GDP-L-fucose synthase)
- IL32 (interleukin 32)
- KRT16 (keratin 16)
- KRT17 (keratin 17)
- LEF1 (lymphoid enhancer binding factor 1)
- LRBA (LPS responsive beige-like anchor protein)
- MCCC2 (methylcrotonyl-CoA carboxylase subunit 2)
- MLPH (melanophilin)
- MMP11 (matrix metallopeptidase 11)
- MMP7 (matrix metallopeptidase 7)
- NELL2 (neural EGFL like 2)
- NETO2 (neuropilin and tolloid like 2)
- OLFM1 (olfactomedin 1)
- PALLD (palladin, cytoskeletal associated protein)
- PDZK1IP1 (PDZK1 interacting protein 1)
- PHLDA2 (pleckstrin homology like domain family A member 2)
- PLSCR3 (phospholipid scramblase 3)
- PLXNA1 (plexin A1)
- PNKP (polynucleotide kinase 3'-phosphatase)
- PRR7 (proline rich 7, synaptic)
- PTP4A1 (protein tyrosine phosphatase 4A1)
- PYGL (glycogen phosphorylase L)
- RASGRP1 (RAS guanyl releasing protein 1)
- RBM8A (RNA binding motif protein 8A)
- RPS6KA1 (ribosomal protein S6 kinase A1)
- RXYLT1 (ribitol xylosyltransferase 1)
- S100A2 (S100 calcium binding protein A2)
- SCGB2A2 (secretoglobin family 2A member 2)
- SEL1L3 (SEL1L family member 3)
- SLC38A1 (solute carrier family 38 member 1)
- SLC39A6 (solute carrier family 39 member 6)
- SLC6A8 (solute carrier family 6 member 8)
- SLC7A1 (solute carrier family 7 member 1)
- SPP1 (secreted phosphoprotein 1)
- SPRR1A (small proline rich protein 1A)
- SPRR1B (small proline rich protein 1B)
- ST6GALNAC2 (ST6 N-acetylgalactosaminide alpha-2,6-sialyltransferase 2)
- TBC1D9 (TBC1 domain family member 9)
- TCFL5 (transcription factor like 5)
- TFF1 (trefoil factor 1)
- TFF3 (trefoil factor 3)
- TFPI2 (tissue factor pathway inhibitor 2)
- TM4SF1 (transmembrane 4 L six family member 1)
- TMEM45A (transmembrane protein 45A)
- TTC3 (tetratricopeptide repeat domain 3)
- UBE3B (ubiquitin protein ligase E3B)
- VDAC1 (voltage dependent anion channel 1)
- VIM (vimentin)
- XYLT1 (xylosyltransferase 1)
- ZNF91 (zinc finger protein 91)

Down-regulated or lower (66):
- ADI1 (acireductone dioxygenase 1)
- AKR1C1 (aldo-keto reductase family 1 member C1)
- AKR1C2 (aldo-keto reductase family 1 member C2)
- AKR1C3 (aldo-keto reductase family 1 member C3)
- APOD (apolipoprotein D)
- ATF5 (activating transcription factor 5)
- AUTS2 (activator of transcription and developmental regulator AUTS2)
- AZGP1 (alpha-2-glycoprotein 1, zinc-binding)
- CCNB2 (cyclin B2)
- CDA (cytidine deaminase)
- CFH (complement factor H)
- CLC (Charcot-Leyden crystal galectin)
- CLU (clusterin)
- COL1A2 (collagen type I alpha 2 chain)
- CRELD2 (CRELD disulfide isomerase 2)
- CRLF1 (cytokine receptor like factor 1)
- CST3 (cystatin C)
- CXCL12 (C-X-C motif chemokine ligand 12)
- EDNRB (endothelin receptor type B)
- EFNB2 (ephrin B2)
- ENPP2 (ectonucleotide pyrophosphatase/phosphodiesterase 2)
- FABP7 (fatty acid binding protein 7)
- GGH (gamma-glutamyl hydrolase)
- GLRX (glutaredoxin)
- GPRC5B (G protein-coupled receptor class C group 5 member B)
- GPX3 (glutathione peroxidase 3)
- GRAMD1C (GRAM domain containing 1C)
- H2AZ2 (H2A.Z variant histone 2)
- H4C3 (H4 clustered histone 3)
- HMGB3 (high mobility group box 3)
- HMGN5 (high mobility group nucleosome binding domain 5)
- HOXB2 (homeobox B2)
- HPGD (15-hydroxyprostaglandin dehydrogenase)
- IFIT1 (interferon induced protein with tetratricopeptide repeats 1)
- IL1R2 (interleukin 1 receptor type 2)
- ITM2A (integral membrane protein 2A)
- KIF14 (kinesin family member 14)
- KIF20A (kinesin family member 20A)
- LRIG1 (leucine rich repeats and immunoglobulin like domains 1)
- MAGED1 (MAGE family member D1)
- MAL (mal, T cell differentiation protein (MAL blood group))
- MS4A3 (membrane spanning 4-domains A3)
- PADI2 (peptidyl arginine deiminase 2)
- PLAAT4 (phospholipase A and acyltransferase 4)
- PLK1 (polo like kinase 1)
- PRG2 (proteoglycan 2, pro eosinophil major basic protein)
- PTGDS (prostaglandin D2 synthase)
- PTS (6-pyruvoyltetrahydropterin synthase)
- PUF60 (poly(U) binding splicing factor 60)
- RBPMS (RNA binding protein, mRNA processing factor)
- RNASE2 (ribonuclease A family member 2)
- S100P (S100 calcium binding protein P)
- SELENOP (selenoprotein P)
- SEPHS1 (selenophosphate synthetase 1)
- SKP1 (S-phase kinase associated protein 1)
- SORL1 (sortilin related receptor 1)
- SRI (sorcin)
- STMN1 (stathmin 1)
- TBL1X (transducin beta like 1 X-linked)
- TMT1A (thiol methyltransferase 1A)
- TTK (TTK protein kinase)
- UCHL1 (ubiquitin C-terminal hydrolase L1)
- VAT1 (vesicle amine transport 1)
- VGLL4 (vestigial like family member 4)
- ZBTB16 (zinc finger and BTB domain containing 16)
- ZNF395 (zinc finger protein 395)

Gene list: LJP009 MCF7 24H-SYK-inhibitor-3.33
